Organism: Mus musculus
Source: Enrichr library RNAseq Automatic GEO Signatures Mouse
Set type: genes differentially expressed between conditions of a GEO RNA-seq study

Up-regulated or higher (250):
Plcb2, C1qc, Rnf144b, Fer1l5, Atp1b2, Rps2-ps11, Capg, Man2b2, Atn1, Fcgr3, Plin2, Bkgd, Tcerg1, Pcdhb5, Rcc1, Csf2rb2, Mafb, Capn3, mt-Nd5, Lrrc31, Fblim1, Slc17a8, Ccdc7b, Ints5, Kcnd1,
Igsf10, Parm1, Epcip, Zfp977, Fgd2, Ppargc1a, Slc11a1, Slc52a3, Cxcl3, Cx3cr1, 2310030G06Rik, GM20699, Lonrf1, Csf3r, Fbxl12, Psmc3ip, Siglech, Nek6, Ccdc86, Nlrp1b, Cd86, Gkn3, Trem2, Slco2b1, Sh3gl2,
A530064D06RIK, Ctsh, Tmem176a, Dtl, Plek, Prl, Tspan32, Tgif1, Accs, Susd3, Gm7507, GM10715, Mical1, Tacc2, Tnn, Tmem102, Fam163b, Trim12a, Fxyd5, Clec7a, C1qa, Scml4, 2810459M11Rik, Cd74, mt-Nd4l,
Ifi30, Myl9, Fus, Lmntd1, Cd300lg, Tnfrsf1a, P2ry6, Spef1l, Wdfy4, Scube1, Rab3il1, Unc93a, Lrrc61, Rpl27rt, Ska2, Bgn, Lag3, Ppp2r2a, Mb, Ucp2, Rad9a, Gjb2, Prkcz2, Cdr1, Atg13,
Wfs1, Cd52, Slc49a3, mt-Nd4, Dmrtc1a, Arhgap19, E130114P18Rik, Pcbp2, Kcnn4, 2310057M21Rik, Sim1, Ptafr, Flt4, Arhgap27, Prmt2ip, Gp6, Cfh, Dnase1l3, Ppil3, Pid1, Lyz2, Fbxl21, Cst7, Itgax, Slamf9,
Ovgp1, Ctss, Tdo2, Onecut2, Trim25, Nfam1, Birc3, Fcgr2b, Cyth4, Mical2, Spata31e5, Gbp3, Slc4a5, Apobec3, Tagap, Traf3ip3, Trim30a, Cd274, Entrep3, Kctd9, Tnfrsf11a, Sema6a, Cd300c2, Olfml3, BC024139,
Lmf2, Col6a3, Tgfbr1, Pcdhga5, Dtx3l, Dll3, Ngfr, Wdr46, Csf1r, Pabpc1, Fgl2, Slc9a1, Nlrc5, Gstt1, Cd180, Hcls1, C1qb, Timp1, Pdgfrl, Abca8a, Fyb1, Mpeg1, Dnase2a, Rin3, Mroh7,
1700024J04Rik, Gbp6, Tlcd5, Cd22, Fn1, A930033H14Rik, Cyp1b1, Ccl9, Tmppe, Adgre1, Ly86, Dipk1c, Spock1, H2-K1, Cyp4f18, Ntrk1, Lrtm1, Unc93b1, Lair1, Ntng1, Gm11870, Hpgds, Gm43743, Irf8, Ptprc,
Itih2, Ackr1, Slc22a8, Tgfb1i1, P2ry13, Rbpms, mt-Nd2, Ptpn6, Fcer1g, Mdfic, Rsph14, Laptm5, Lpxn, Tpbgl, Slfn8, Vav1, Gli1, Gsap, Dhrs3, Gm10123, Serpina3n, C3ar1, Pdpn, Gucy2f, Gm21451,
Abca1, Tfe3, Cd68, Slc9a8, Psmb8, Naip6, Bcl2a1b, Stk32b, Tagln2, Cyp39a1, Fabp4, Il1rl2, Syde1, Muc6, Slc47a1, Bin2, Hsd17b11, Tent5c, Cox15, Cybb, C4b, Fes, Erlec1, Lgals3bp, Fam222b

Down-regulated or lower (250):
Pkdrej, Dusp3, Kctd7, Gm19963, Tmf1, Gm28036, Errfi1, Gm8355, Hccs, Tmem151b, Lbr, Galnt7, Heatr3, H4c9, Enpp3, Phf10, Rffl, Septin2, Phgdh, Adipor2, Luc7l, Ss18, Pheta1, Gm13292, Teddm2,
Fbl-ps2, Map4k4, Zbtb11, Arl5b, Sox8, Rhou, Ccdc117, Ercc6, Mal, Dusp4, C1ql1, Nde1, Fa2h, Zfp983, Nrarp, H4c4, Pogk, Cers2, Pcdh20, Slc25a27, Kcnt2, Mc4r, Gal3st1, Atp2c1, Aif1l,
Klf2, Sod2, Herc4, Slc72a1, Pigf, Ctla2b, Rufy1, Gsto2, Vegfa, Rab27a, Gm10662, Ndrg1, Carns1, Fscn1, Gm7276, Timmdc1, Ado, Kcnj8, Exd2, Gm2531, Dennd11, Gm13736, Calr4, Cyp51, AC109138.1,
Desi2, Cldn11, Gramd1c, Pde6a, AA414768, Cys1, Lzts2, Hint3, Gramd1a, Mthfd2l, Matn4, Zbtb2, H2bc3, Mex3c, Hmgcs1, Hspa5, Fbxw4, Gnai1, Jak2, Ncbp1, Ptpdc1, Gpr17, Mdm2, Dock10, Nptx2,
Nkx2-9, Slc16a8, Rcbtb1, Entpd5, Carhsp1, Uhrf2, Nras, Ppfibp1, Wrap53, Sdf2l1, Ugt8a, Rab33b, Emilin2, Rhpn2, Manf, Neu4, Ippk, Il1rap, Vgll4, Tac1, Cdh10, Psat1, Anln, Abcb10, Prr5l,
Hic1, Ttf1, Ncapd2, Spry2, Vgf, Serpinh1, Snx30, Rnpep, Pla2g4a, Gm8050, Sspo, Scd1, Tnfrsf25, Rragd, Mmachc, Zfp874b, H2ac20, Dbndd2, Zbtb10, Pknox1, H4c17, Srpk3, Akap19, Dnajb1, Apold1,
Spast, Gm19680, Cpox, Taf5, Marchf8, Slc60a2b, Cyth1, Zfp60, Pex5, Tex52, Zfp27, Tmem215, Rab43, Nkain2, Simc1, Kcnip2, Btg2, Otud7b, Mog, Csnk2a1-ps3, Tasor, Gm5617, Cpm, Rarb, Ric8b,
Dnajc3, Myo1e, Hmces, Kctd3, Ipcef1, P4ha1, Plp1, Tmem198, AI464131, Secisbp2l, Hmgcr, HIST1H2AP, Tppp, Jam3, Dio2, Dipk2a, Jpt2, Gpd1l, Gm5891, Insc, Tmem181a, Cavin4, Epop, Tm7sf2, Kcnh8,
Ccdc120, Paqr8, Plin3, Enpp6, Gm4904, Mfsd2a, Tmeff1, Cdc42ep3, Tbc1d12, Pdia4, Fgd3, Cyp4f15, Gsn, Eml1, Ypel2, Abhd5, Fam81a, Rab31, Farsa, Lrrn1, Gnb1, Ribc1, Bmal1, Hcrtr2, Ccdc107,
Stx6, Pgap1, Kcnj2, Mobp, Gdf10, Slc16a10, Rapgef4, Hoxb9, Gjc3, Fam43a, Setd4, Trak2, Zfp850, Rras2, Klhl2, Hapln2, Bdnf, Trit1, Zfp276, Kcnk13, Oxsr1, Ppp2r2c, Zfp213, Fmnl2, Nipal4

Gene list: Spinal Stroke Search Recovery GSE128623 1
Study: GSE128623
